Organism: Homo sapiens
Source: Harmonizome dataset CMAP Signatures of Differentially Expressed Genes for Small Molecules
Set type: small molecule perturbation
Association: gene-small molecule associations by differential expression of gene following small molecule perturbation
Measurement: gene expression by microarray

Increased expression (98):
- ADAM19 (ADAM metallopeptidase domain 19)
- ADAM20 (ADAM metallopeptidase domain 20)
- ALDH6A1 (aldehyde dehydrogenase 6 family member A1)
- ALOX15B (arachidonate 15-lipoxygenase type B)
- ALOX5 (arachidonate 5-lipoxygenase)
- ALPK1 (alpha kinase 1)
- ARMCX4 (armadillo repeat containing X-linked 4)
- B3GAT1 (beta-1,3-glucuronyltransferase 1)
- BBC3 (BCL2 binding component 3)
- BMP1 (bone morphogenetic protein 1)
- BMP10 (bone morphogenetic protein 10)
- CASQ2 (calsequestrin 2)
- CCL27 (C-C motif chemokine ligand 27)
- CHRNA2 (cholinergic receptor nicotinic alpha 2 subunit)
- CLDN1 (claudin 1)
- CNOT4 (CCR4-NOT transcription complex subunit 4)
- CNPY4 (canopy FGF signaling regulator 4)
- COL14A1 (collagen type XIV alpha 1 chain)
- COQ8B (coenzyme Q8B)
- CSF2RB (colony stimulating factor 2 receptor subunit beta)
- DIO2 (iodothyronine deiodinase 2)
- DSCC1 (DNA replication and sister chromatid cohesion 1)
- EGFL7 (EGF like domain multiple 7)
- FBXW10B (F-box and WD repeat domain containing 10B)
- FGF21 (fibroblast growth factor 21)
- FZD5 (frizzled class receptor 5)
- GABRB3 (gamma-aminobutyric acid type A receptor subunit beta3)
- GFI1 (growth factor independent 1 transcriptional repressor)
- GHRHR (growth hormone releasing hormone receptor)
- GPR85 (G protein-coupled receptor 85)
- GRB7 (growth factor receptor bound protein 7)
- GYG2 (glycogenin 2)
- HERC4 (HECT and RLD domain containing E3 ubiquitin protein ligase 4)
- HES2 (hes family bHLH transcription factor 2)
- IDS (iduronate 2-sulfatase)
- IFITM1 (interferon induced transmembrane protein 1)
- IGF1R (insulin like growth factor 1 receptor)
- IL1R1 (interleukin 1 receptor type 1)
- KANK2 (KN motif and ankyrin repeat domains 2)
- KANSL3 (KAT8 regulatory NSL complex subunit 3)
- KCNN1 (potassium calcium-activated channel subfamily N member 1)
- KCNQ3 (potassium voltage-gated channel subfamily Q member 3)
- KIF1A (kinesin family member 1A)
- KLF13 (KLF transcription factor 13)
- LINC03124 (long independently transcribed non-coding RNA 3124)
- LRIG1 (leucine rich repeats and immunoglobulin like domains 1)
- MASP1 (MBL associated serine protease 1)
- MINDY1 (MINDY lysine 48 deubiquitinase 1)
- MLANA (melan-A)
- MLLT10 (MLLT10 histone lysine methyltransferase DOT1L cofactor)
- MPPE1 (metallophosphoesterase 1)
- MPZ (myelin protein zero)
- MTCL2 (microtubule crosslinking factor 2)
- NPY (neuropeptide Y)
- NR6A1 (nuclear receptor subfamily 6 group A member 1)
- NUDC (nuclear distribution C, dynein complex regulator)
- OBSL1 (obscurin like cytoskeletal adaptor 1)
- OR2B6 (olfactory receptor family 2 subfamily B member 6)
- PCP4 (Purkinje cell protein 4)
- PDE11A (phosphodiesterase 11A)
- PDLIM3 (PDZ and LIM domain 3)
- PKD1L1-AS1 (PKD1L1 antisense RNA 1)
- PMCHL1 (pro-melanin concentrating hormone like 1 (pseudogene))
- PRDM2 (PR/SET domain 2)
- PTEN (phosphatase and tensin homolog)
- PTPRH (protein tyrosine phosphatase receptor type H)
- RAD23B (RAD23 nucleotide excision repair protein B)
- RASSF9 (Ras association domain family member 9)
- REC8 (REC8 meiotic cohesin complex component)
- RECQL5 (RecQ like helicase 5)
- RGS6 (regulator of G protein signaling 6)
- RGS9 (regulator of G protein signaling 9)
- SCN1B (sodium voltage-gated channel beta subunit 1)
- SLA (Src like adaptor)
- SLC24A2 (solute carrier family 24 member 2)
- SLC2A3 (solute carrier family 2 member 3)
- SLC34A2 (solute carrier family 34 member 2)
- SLC6A20 (solute carrier family 6 member 20)
- SLCO2A1 (solute carrier organic anion transporter family member 2A1)
- SMAD6 (SMAD family member 6)
- SNX13 (sorting nexin 13)
- SOS2 (SOS Ras/Rho guanine nucleotide exchange factor 2)
- SPINK5 (serine peptidase inhibitor Kazal type 5)
- STAT6 (signal transducer and activator of transcription 6)
- SYN3 (synapsin III)
- TACR1 (tachykinin receptor 1)
- TEK (TEK receptor tyrosine kinase)
- TFEC (transcription factor EC)
- TFR2 (transferrin receptor 2)
- TLE4 (TLE family member 4, transcriptional corepressor)
- TMPRSS6 (transmembrane serine protease 6)
- TNXB (tenascin XB)
- UBA7 (ubiquitin like modifier activating enzyme 7)
- UBXN1 (UBX domain protein 1)
- VPS13A (vacuolar protein sorting 13 homolog A)
- ZBTB17 (zinc finger and BTB domain containing 17)
- ZNF446 (zinc finger protein 446)
- ZNF506 (zinc finger protein 506)

Decreased expression (97):
A1CF, ABCA7, ADAM23, ADGRB2, AKR1B10, ATAD5, B3GNT2, BAX, BCL11B, BET1L, CCDC186, CCNJ, CDK3, CDKL3, CFAP45, CHRM3, CLN6, COLGALT2, CPNE7, CPZ, DDX60, DHRS9, DNAAF11, DNAH7, DNAJC3,
DPF3, DRC4, EIF2S3, ENTPD7, ERF, FBXL7, FBXO31, FKBP10, FRS3, GABBR1, GPRIN2, GTF2I, H2AC16, HCFC1, HDAC7, HOXB2, IFI6, IL22, ITK, KIFC1, KRT37, LOC157562, MAGEF1, MCC, MGC12488,
MMRN2, MTA2, NEK11, NOL12, NPFFR1, NPM3, ODAD2, OR7E47P, OSGIN1, PALMD, PAQR5, PDPR, PEX26, PICK1, POLH, QPCTL, RAB4B, RAC3, RFPL3, RHPN1-AS1, RNF121, RNF122, RWDD2A, SCG2, SEC14L2,
SLC22A14, SLC25A23, SLC39A1, SLC39A7, SLC66A1, STRN, STXBP5L, SUV39H2, TAF15, THRB, TRIM25, TRIM66, ZBTB6, ZNF230, ZNF286A, ZNF37BP, ZNF408, ZNF480, ZNF573, ZNF747, ZNF770, ZNF8

Gene list: phentolamine-3779
